Organism: Homo sapiens
Source: Enrichr library LINCS L1000 Chem Pert
Set type: genes differentially expressed after treatment with a drug or compound
Resource: https://clue.io/

Up-regulated or higher (97):
ABCA4, ACOX1, ADCK2, AGRN, AKR1C2, ALAS1, ANKRA2, AP3S2, APOC4, APOE, ARHGAP35, ARPP19, ASAP3, ASGR2, ASS1, ATP6V0A1, ATP6V0E1, ATXN2L, AURKA, BAX, BHMT2, BID, BIRC2, BMP3, BNIP3,
BRCA2, C6orf120, C6orf47, C9orf40, CALCRL, CCKBR, CCNA1, CCNA2, CCND3, CCT8L2, CD1B, CDK16, CDKN2A, CIB2, CLASP2, COL1A1, COPZ2, CRH, CRISP1, DAPK1, DCLK1, DGCR8, DHRS12, DNAH3, DNASE1L3,
DOCK2, DST, DTNB, DYNLL1, EAPP, ELK1, EPOR, EPS8, F7, FGFR4, GADD45A, GHR, GNAI2, GNAQ, GOLGA1, GTF2H3, H2AX, H2AZ2, HCG4B, IGFBP1, ITGA4, ITGB3, JAM2, KCNK10, MAP3K4,
NPBWR2, NR2F6, NRF1, NRG1, P4HTM, PAGR1, PLSCR1, PMPCA, PNLIPRP2, PRKCQ, PTPRC, RARB, RETREG2, RIPOR1, ST3GAL6, TAF7L, TEDC2, VCAM1, ZNF821, ZNF83, ZNF862, ZNF91

Down-regulated or lower (106):
ALX3, CLN3, CCL5, ALDOB, TAPBPL, CPOX, CLN8, EYA2, HIP1R, ARHGAP25, AKAP9, HRH3, KCNK15, ASPN, BCR, DDX3X, ST8SIA2, CD47, AGPAT1, FAM149B1, GUF1, ETF1, LINC01565, PRKAR1B, FGFR2,
KCNJ5, CRB1, DTNA, PRPF4, SNX11, LMO4, B3GALT1, HAVCR1, BMP4, EIF1AX, DPF2, ANKHD1, ERLIN1, ST7, AASDHPPT, TMEM258, LOC100170939, TSPAN4, BNC2, GAPDH, METRN, ATP5PO, CTNS, IFNA2, FTSJ1,
CCNE2, FDFT1, NIPSNAP1, SMAD3, ATXN3, PLCE1, ERGIC3, ATXN2L, ABHD6, ATXN1, H3C8, RFC2, FBLN1, DCAF6, CD63, GNPDA1, RB1, CASKIN2, KDM4A, XBP1, ITCH, BAD, AIMP2, OR7C1, PLEKHH3,
AQP9, PIGF, CD81, RAC2, KCND3, CD40, DAXX, RPAP1, JMJD6, PAX4, INO80B, DMAC2L, EHMT1, TAF6, JPT2, BMAL1, HLA-DRA, ITGB5, CDK5RAP3, ERG28, CDHR1, INPP5B, CYP2A7P1, NOC2L, SH3BP5,
AOX1, PCMT1, TMCO1, BAHCC1, SMC3, METTL4

Gene list: CPC015 A549 6H-vorinostat-10.0
